# MAP2K3

Organism: Homo sapiens
Source: Harmonizome dataset CM4AI KOLF21J CRISPRi Gene Perturbation Atlas
Set type: gene perturbation
Association: gene-gene perturbation associations by differential expression of gene A following perturbation of gene B
Measurement: gene expression by RNA-seq

mitogen-activated protein kinase kinase 3. The protein encoded by this gene is a dual specificity protein kinase that belongs to the MAP kinase kinase family. This kinase is activated by mitogenic and environmental stress, and participates in the MAP kinase-mediated signaling cascade. It phosphorylates and thus activates MAPK14/p38-MAPK. This kinase can be activated by insulin, and is necessary for the expression of glucose transporter. Expression of RAS oncogene is found to result in the accumulation of the active form of this kinase, which thus leads to the constitutive activation of MAPK14, and confers oncogenic transformation of primary cells. The inhibition of this kinase is involved in the pathogenesis of Yersina pseudotuberculosis. Multiple alternatively spliced transcript variants that encode distinct isoforms have been reported for this gene. [provided by RefSeq, Jul 2008] (NCBI Entrez Gene Database, 5606)

Increased expression (207):
TMPRSS11D, NRAP, CCDC68, OR2AG1, GJB3, LRRC56, OR2J2, KCNJ9, PAX6, PAX7, RIMBP2, ZNF662, CARD16, CARD18, FAM180A, SCGN, GIP, ROBO4, SDR9C7, SLC16A11, PRELP, TYRP1, XCL1, SOWAHB, OC90,
HIPK4, NPIPA8, C1GALT1C1L, B3GNT8, BMP5, CLEC14A, ETV2, MEIKIN, LCN15, NFAM1, UCN2, SSTR4, PLXNB3, ALPK2, PTGFR, UBE2U, TDRD6, MS4A18, ACY3, SPATA31H1, H2BC17, CABCOCO1, TCIM, DERPC, MCHR2,
AVPR1B, TAF9B, SMLR1, SAG, GARIN5B, CLEC20A, LY6S, FAM240C, LRRC8C-DT, PRRT1B, TMEM238L, SMIM43, H3C14, MYMK, GLYATL1B, RDH8, MYL10, C3orf80, DSG1, ITK, IRF4, CLDN5, C1orf87, PCDHB10, ACOT1,
SLC22A11, OLAH, HOXC4, UGT2B7, SDR16C5, PNPLA1, OOSP1, SASH3, PLB1, CLDN23, GZMM, ZIC4, NTRK1, CDH19, OBSL1, SVOP, OTC, DNAJB13, ARHGAP20, CD53, PCDHGB2, PCDHGB5, APOD, TIGIT, CPO,
ZC3H11D, TRIM29, DNAJC22, TMIGD3, S100A14, BTNL2, AQP9, C22orf42, DRD5, C2CD4A, PLET1, CALHM2, RNASE11, LMOD2, NANOGNB, CLEC18C, TEKT1, HSPA1L, PKHD1L1, CYP26B1, C8orf89, KLHL6, MC5R, SLC7A4, RGS8,
MB, TPH1, RHOJ, ALDH3A1, GSC2, PSG9, MMEL1, LAMB4, NKX6-1, IL37, IFNK, PSMA8, SOSTDC1, FGF16, KCNJ15, LCP2, TRPM8, CD80, UTS2B, ZC3H12D, PENK, ADAM20, HLA-DQB2, SYTL4, GALNT5,
NUDT18, AKAP3, MS4A13, CHST3, NPR2, RFC5, CRIPT, SLCO2A1, VPS26A, PHYHIP, STRN, BGN, OR2A14, PMFBP1, ZNF830, SLC8A1, BDKRB2, SLC36A2, EAPP, NPPC, SNTG1, SRI, PHACTR2, RTN4RL2, EPHA3,
APOA1, AP3M1, ZFP57, ZNF207, SLC6A3, HLA-G, F2RL2, PLPP3, PIKFYVE, RAVER2, DNLZ, U2AF1, MRGBP, ERI1, NAAA, TAPBPL, GRIK3, RAB23, CHID1, TAF6, PXDNL, NUCB2, ZNF354C, CHMP5, MYCN,
AFG3L2, AZI2, RBBP7, CORO1C, DCLRE1B, RNF170, LAMTOR1

Decreased expression (104):
ZC3HC1, DNAJB7, TNFAIP3, IL17C, S100A2, AMT, PXDC1, HSH2D, NKIRAS2, PABPC1L2B, TNFSF13, MEIOB, KIF1C-AS1, FNDC8, BMX, STAB1, ABCC9, LEP, GALNT9, MST1, GPR162, GDA, SV2C, SLC7A9, HEY1,
MEIG1, HLA-DOB, PRSS36, ATP2B3, PIWIL3, EPOP, GABRR1, SPAG8, E2F5, NPNT, MMP3, KCNH6, EID3, PCSK2, ITSN1, HYCC1, CRHR2, SLITRK3, TMEM229B, ITGB4, IFT74, SULT1C2, LIMS2, ST6GALNAC6, RBM38,
NUCB1, KBTBD4, FAS, SRGAP2B, INSL3, ODC1, DMWD, TRIM33, TMEM81, ABCG2, PRR11, GPX1, ADAM9, ZNF793, CA10, PSMD7, MUC19, ASPG, LRPPRC, FRYL, CTCF, ABCC1, DGKI, RIOX1, MSS51,
MANSC4, HHAT, TEX11, TMEM175, PKMYT1, ZIM3, PTPA, DDX21, ZFPM2, ARMCX1, RABEP2, NUP98, HNRNPH3, ATN1, YWHAH, AP1S3, FAAH, RBP5, SYDE2, FAM3B, IPCEF1, ABI3BP, DPH2, PPCS, RPSA2,
RNF24, DMTF1, ZNF565, MDM2
